Organism: Homo sapiens
Source: Harmonizome dataset CMAP Signatures of Differentially Expressed Genes for Small Molecules
Set type: small molecule perturbation
Association: gene-small molecule associations by differential expression of gene following small molecule perturbation
Measurement: gene expression by microarray

Increased expression (99):
- PMM2 (phosphomannomutase 2)
- ADGRL1 (adhesion G protein-coupled receptor L1)
- STAB2 (stabilin 2)
- CXCR3 (C-X-C motif chemokine receptor 3)
- SRD5A1 (steroid 5 alpha-reductase 1)
- TMED1 (transmembrane p24 trafficking protein 1)
- FOLH1 (folate hydrolase 1)
- SLC6A3 (solute carrier family 6 member 3)
- DST (dystonin)
- MLH3 (mutL homolog 3)
- PAQR6 (progestin and adipoQ receptor family member 6)
- ZNF460 (zinc finger protein 460)
- OR10H1 (olfactory receptor family 10 subfamily H member 1)
- USP29 (ubiquitin specific peptidase 29)
- LY9 (lymphocyte antigen 9)
- NREP (neuronal regeneration related protein)
- GRPR (gastrin releasing peptide receptor)
- CAPN10 (calpain 10)
- DYRK2 (dual specificity tyrosine phosphorylation regulated kinase 2)
- TUB (TUB bipartite transcription factor)
- GABBR2 (gamma-aminobutyric acid type B receptor subunit 2)
- ZNF611 (zinc finger protein 611)
- ADAMTSL4 (ADAMTS like 4)
- LDOC1 (LDOC1 regulator of NFKB signaling)
- CSH2 (chorionic somatomammotropin hormone 2)
- MC1R (melanocortin 1 receptor)
- C6 (complement C6)
- CD180 (CD180 molecule)
- RPL38 (ribosomal protein L38)
- STARD13 (StAR related lipid transfer domain containing 13)
- MED14 (mediator complex subunit 14)
- RPL27A (ribosomal protein L27a)
- MCC (MCC regulator of Wnt signaling pathway)
- PIK3IP1 (phosphoinositide-3-kinase interacting protein 1)
- RNF170 (ring finger protein 170)
- BCL2 (BCL2 apoptosis regulator)
- CDCP1 (CUB domain containing protein 1)
- ZFHX4 (zinc finger homeobox 4)
- BMP7 (bone morphogenetic protein 7)
- CFAP74 (cilia and flagella associated protein 74)
- SCNN1A (sodium channel epithelial 1 subunit alpha)
- PARD3 (par-3 family cell polarity regulator)
- NCOA3 (nuclear receptor coactivator 3)
- GUCA1B (guanylate cyclase activator 1B)
- ITGAX (integrin subunit alpha X)
- MLPH (melanophilin)
- TMCC2 (transmembrane and coiled-coil domain family 2)
- BICDL1 (BICD family like cargo adaptor 1)
- RANBP1 (RAN binding protein 1)
- MMP25 (matrix metallopeptidase 25)
- TMEM35A (transmembrane protein 35A)
- LY6G5C (lymphocyte antigen 6 family member G5C)
- PLCB2 (phospholipase C beta 2)
- PSG9 (pregnancy specific beta-1-glycoprotein 9)
- UBE2NL (ubiquitin conjugating enzyme E2 N like (gene/pseudogene))
- CDK10 (cyclin dependent kinase 10)
- GABRG2 (gamma-aminobutyric acid type A receptor subunit gamma2)
- FBXW7 (F-box and WD repeat domain containing 7)
- RPL37A (ribosomal protein L37a)
- IGF2BP3 (insulin like growth factor 2 mRNA binding protein 3)
- ANGEL1 (angel homolog 1)
- KRT2 (keratin 2)
- WFS1 (wolframin ER transmembrane glycoprotein)
- CLEC4E (C-type lectin domain family 4 member E)
- PCDHB6 (protocadherin beta 6)
- OAS3 (2'-5'-oligoadenylate synthetase 3)
- PBX2 (PBX homeobox 2)
- CACNA1A (calcium voltage-gated channel subunit alpha1 A)
- RPL7 (ribosomal protein L7)
- GMPPB (GDP-mannose pyrophosphorylase B)
- RORC (RAR related orphan receptor C)
- TFCP2L1 (transcription factor CP2 like 1)
- RBMS3 (RNA binding motif single stranded interacting protein 3)
- SOCS6 (suppressor of cytokine signaling 6)
- DPH2 (diphthamide biosynthesis 2)
- RNF17 (ring finger protein 17)
- HBB (hemoglobin subunit beta)
- SLC48A1 (solute carrier family 48 member 1)
- NCAM1 (neural cell adhesion molecule 1)
- SLC22A14 (solute carrier family 22 member 14)
- MED31 (mediator complex subunit 31)
- CDS2 (CDP-diacylglycerol synthase 2)
- TBC1D13 (TBC1 domain family member 13)
- NXPH3 (neurexophilin 3)
- SH3BP2 (SH3 domain binding protein 2)
- PKNOX2 (PBX/knotted 1 homeobox 2)
- GJB4 (gap junction protein beta 4)
- HUS1 (HUS1 checkpoint clamp component)
- KLHL35 (kelch like family member 35)
- CDC5L (cell division cycle 5 like)
- MYOF (myoferlin)
- LPAR3 (lysophosphatidic acid receptor 3)
- IGKV1D-13 (immunoglobulin kappa variable 1D-13)
- ESS2 (ess-2 spliceosome associated protein)
- ARL4C (ARF like GTPase 4C)
- WNK1 (WNK lysine deficient protein kinase 1)
- CNTFR (ciliary neurotrophic factor receptor)
- OPHN1 (oligophrenin 1)
- ZNF783 (zinc finger protein 783)

Decreased expression (100):
SDHA, TRMT1L, COPS7A, RAD51AP1, TPST2, IMP4, REXO2, BANP, TARS1, EIPR1, H4C3, EXOSC8, RCBTB2, MKNK2, RNF187, ZNF264, PSME1, TCERG1, NFKBIA, ABHD3, NAA16, PPP1R8, OLA1, ORM1, IRAK1,
HNRNPAB, RTF2, PRR13, DNAJC12, NUCLEOLIN, UPF3B, MRPL48, PLAG1, NUCB2, POP5, CEBPZ, SRPRB, CCND3, KIFC1, MOAP1, DDB1, ERH, NAXD, PSMB8, NVL, DDT, ABCB7, IER2, CSTF3, UBE2E1,
SEC61B, TARS2, FAM50A, TTC1, SETD3, PCID2, WDR82, MPST, NDUFAB1, NIP7, RAP1A, RPL34, SOD1, HIKESHI, LYRM2, TNKS2, AGPAT5, EXOSC9, SAR1B, MRPL4, SMAP1, NAA38, GNG5, UBE2M, TRAPPC11,
LYSET, EIF2S3, RPS27L, RPL36AL, BIRC2, CCT3, IMPA2, QARS, DEGS1, DDHD2, CHMP2A, UBL5, TACC3, TTF2, HCLS1, ATP5IF1, UTP3, CFL1, VAMP8, LMO2, TMEM106B, NIT2, GRAMD1B, NDUFB1, MEX3C

Gene list: laudanosine-1741
